Organism: Homo sapiens
Source: Enrichr library SysMyo Muscle Gene Sets
Set type: genes differentially expressed in disease samples or models against controls
Resource: http://sys-myo.rhcloud.com/

Down-regulated or lower (202):
CRYBB1, CYMP, SHISA4, CAPN11, FAT2, MBLAC1, TRMT61B, MLXIPL, RETN, ZNF747-DT, USE1, POLR1H, HAP1, CCDC167, KIAA1614, APOO, SMTNL2, OPRD1, AKAP4, HIBCH, NPBWR1, RP11-109M19.1, RPP25L, RP11-644F5.11, MRPL34,
MTMR9LP, CTA-992D9.6, CPT1C, AMIGO1, GUCD1, POU5F1P4, AC097381.1, TRAPPC12, PRORY, ZDHHC19, FUT1, SPEF1, H2AC25, GJB1, NGB, ADGRD2, DNAJC13, PRLH, S1PR4, RP11-793H13.3, RP11-432J9.6, RIN1, IL36R, CXCR1, FAM171A1,
PROC, COA4, FTCD, RPL18, FKBP10, LPIN3, GYPC, KAZALD1, DNAJB8, RP11-700H6.1, IL38, CCNJL, MRPS21, LSM10, VPS37B, ZNF358, DCUN1D5, TPMT, LRIG1, SPAG7, SRL, RASAL3, B9D1, PERM1, TNPO3,
MCHR2, STAG3L4, TRMU, SERF2, COX6B2, COPB2-DT, TOMM40L, CPTP, MEGF8, TSNAX-DT, FGL1, TOR4A, SIPA1, RP11-783K16.13, UFSP1, HPS6, PHB1, KIAA2013, CD22, NSMF, COL11A2, BCAN, C10orf71-AS1, B3GNT9, GNAT1,
KCTD17, TRPV6, TEX2, FAM171A2, RTN4RL1, CTXN1, KCNA10, SNX33, KRT18P50, GSTZ1, ZNF32, HERC2P10, UQCC3, TMEM223, PPP2R5B, ZFTRAF1, TMEM161B-DT, TPRN, RPL7L1, ZNF500, RPS19BP1, HMCN2, NLRP12, HSD17B14, PTRH1,
PAQR4, LMAN2, CYSRT1, ASCC2, PPP1R3F, GS1-164F24.1, IDI1, CHMP7, ZNF787, HES7, ATP13A2, CTR9, SLC16A3, HMGA1P4, GNPAT, ELOB, DNASE1L2, TIMM23, UTF1, NDST1, NPPA, ESRRA, C1orf122, TEKTL1, AL590762.11,
CRYBB3, CCKAR, TMEM129, TMEM151A, MSL3, ALG3, KRT10-AS1, PPFIA3, ACSF3, KIF7, SLC22A31, KCP, ARHGEF19, RP11-496I9.1, ACTL7A, KIF17, RP4-730D4.1, TOMM7, RP11-87C7.3, FOXJ1, MRPS9, MYO7B, RPL22P22, SIRPB3P, STK11,
RP9, TNK1, BBC3, RP11-560A15.4, RP1-101G11.2, ZFP57, LSM1, C19orf73, MYL7, GRAP, SRARP, AC005306.3, CCDC107, MTFMT, NADK, MRPL48, SPACA9, TTLL6, RN7SL301P, CRADD, SASH3, CRB2, SCUBE1, WDR12, DIO3OS,
KRT15, SIRPAP1

Gene set: MGS646 Human skel musc age60to80y v age20to30y GSE47881
Study: GSE47881
